Gene set: CHEMBL383736
Species: Homo sapiens
Database: Harmonizome dataset DeepCoverMOA Drug Mechanisms of Action
Link: https://pubchem.ncbi.nlm.nih.gov/compound/692856
Set type: drug perturbation
Association: gene-small molecule associations by differential expression of gene following small molecule perturbation
Measurement: protein expression by mass spectrometry

High expression (100):
PRR3, GREB1, CELSR1, MCOLN2, AMMECR1L, RNF168, FADS1, MTSS2, LRRC28, ST3GAL6, HMGB2, GCH1, RAD54L, TSEN15, UCK1, ZNF197, LYRM7, SRD5A3, TOR2A, SYBU, GNG5, CLTA, TCIRG1, ANGPTL4, ARHGDIB,
MBP, TMBIM6, STX1A, SLC25A39, MLLT6, CD22, DNAAF9, SNAI1, SP110, DNAH6, ZNF580, IRF2, SFXN5, AAGAB, PDSS1, ZNF561, HDIP1, CUBN, OLFM2, IFITM3, C12orf57, JAK2, ZNF114, MRFAP1, SDHAF4,
CYBA, EPDR1, ZNF469, PRDM16, LCOR, PHYKPL, CCDC15, NOL12, BMP4, RAB40C, PRELID3B, CUX2, CUTA, MCRIP2, SRF, PPP2R2D, ABTB3, MAPRE1, SLC66A2, XIRP2, EIF4E2, COL11A1, NDUFAB1, CDV3, EGR1,
SULT1A1, CEMIP, APBA3, SSB, CRELD1, CCDC97, POLE4, SLC30A6, TRAF3IP2, LYPLA2, C5orf34, HEXIM2, UBE2D3, TMEM11, FAM171A1, TET2, ARHGAP8, RAB14, ATXN7L2, ATP5F1D, FUNDC1, RANBP1, AK4, ATF7, COQ10B

Low expression (100):
UNC80, KALRN, ABTB1, ZBED8L, NEIL3, PRR36, SPAG17, ZNF714, ZNF282, HNF4A, FGB, LRRC49, ERCC6, SERPINI1, CNTLN, KBTBD8, PCSK5, HAL, TTLL5, EPHB3, WDR5B, OTC, SLC38A7, TMC6, STYK1,
SLC4A3, TRIM68, MYADM, TOX2, RAP1B, PRMT8, MYO1G, ATP6V0A1, CHRD, ARID3B, NPHP1, RNF115, TMEM67, COQ2, N4BP3, BOK, ZNF354B, TRIM29, PTTG1IP, ALK, H1-0, PXMP4, RAB5IF, ARG2, USP53,
C1QTNF3, ZC4H2, CNNM1, METTL22, PTK2B, MT2A, ZNF623, MT1L, SEMA3B, RAB38, NOTCH3, ABHD2, RHBDF1, PIN1, COL13A1, PHF1, ANO8, CPEB2, SERAC1, IFNGR1, LAGE3, FBXO33, ZNF823, AGPAT4, FLNB,
FBXL15, IRX4, EIF5A2, MTCH2, VGF, GPR179, PCLO, CD320, ADGRF1, SLC39A3, SERINC5, PTPRD, CCNQ, FBXO10, TNNC2, MIEF1, SCLT1, ZNF444, HYKK, MT1E, SLC45A1, AP1S2, AHR, EMP3, ADAP2
